Set: CRCGN014_HEPG2_24H:N14
Species: Homo sapiens
Database: Harmonizome dataset Carcinogenome Chemical Perturbation Carcinogenicity Signatures
Description: UnTrt perturbation at 24 h in HEPG2 (Carcinogenome)
Set type: small molecule perturbation
Association: gene-small molecule perturbation associations by differential expression of gene following small molecule perturbation
Measurement: gene expression by L1000 assay

Increased expression (24):
P4HTM, MAP7, RRS1, RPP38, CXCL2, IKBKE, CCNA1, SLC27A3, FZD7, MYLK, CIAO3, HERC6, CYCS, CBR3, RELB, PLSCR1, JADE2, SQOR, LPAR2, PHF10, TIMM17B, GNA15, DBNDD2, CHRM3

Decreased expression (29):
ST6GALNAC2 ACOT9 IARS2 C2CD5 FAIM NUP85 DNTTIP2 MRPS2 ZNF586 GDF15 RPS4Y1 CDC20 DNM1L ADI1 CCNB2 PCNA HERPUD1 FBXL12 APOE SUPV3L1 WASHC4 TLR4 EGF REEP5 HMGCS1
HMG20B KCTD2 CCNB1 PPOX
